Organism: Homo sapiens
Source: Enrichr library LINCS L1000 Chem Pert
Set type: genes differentially expressed after treatment with a drug or compound
Resource: https://clue.io/

Up-regulated or higher (139):
HNRNPAB DLEC1 UNC93B1 SPEN GJB3 SORBS3 RPS6KB1 CREB1 ANXA2P1 ARHGAP28 MIR9-1HG EN1 UBQLN2 PAIP1 CASP10 UBE2C CCL25 FBXL12 LCOR CEP76 RAD50 SYK BOP1 BAIAP2 CACNG4
ITPR1 ST6GAL1 BAHCC1 NPRL3 CHRNA9 ATP6V1D SYNGR3 EPOR BBX FOSL2 RAP1GAP ARHGAP35 PCGF2 AMZ2 KIF5C CDHR1 CTF1 LOXL3 TRIM13 ANXA2P2 ASMT CCKBR ABCA6 BHLHE40 GYS1
CCDC93 SLC25A13 RASGRP2 FOXRED2 TCERG1 DSG2 SLC27A3 ASRGL1 CASP6 CTNNAL1 GPX3 HNF4G HAVCR1 COL8A2 DEFB1 DCAF10 CDK1 ALDH7A1 PAGR1 ERAP1 AMDHD2 NOS3 MVB12B BCL10 CBLL1
CSTF2T COL1A1 ZKSCAN5 ERLIN1 AAK1 SMNDC1 PGAM1 ADCY2 OGFRL1 CPNE6 ZWINT ATP11A C2CD5 AKR1B1 VAV3 JPT2 PPARG ARHGAP33 MNAT1 ABCF2 CARMIL1 FDFT1 JUN FERMT2 DUSP11
TBC1D1 CDH3 EIF1AX CYP3A7 SPAG7 AMT ATP2B1 ACSL5 GPR22 ADAMTS7 HEMK1 FAM149B1 DTNA ABR EHD3 CCL18 AMACR MEAK7 GABRB3 BATF SLC25A16 KCNK5 MTERF3 AHR SH3BP5
CREM ACTB SNCA CCR9 EDNRB ADH5 ATP5F1D ABCA5 CLDN7 CGGBP1 CACNG5 COBL RAC2 ESR1

Down-regulated or lower (56):
- ABCE1 (ATP binding cassette subfamily E member 1)
- ADRB3 (adrenoceptor beta 3)
- AGGF1 (angiogenic factor with G-patch and FHA domains 1)
- ALDH9A1 (aldehyde dehydrogenase 9 family member A1)
- ALDOA (aldolase, fructose-bisphosphate A)
- ANKRD36BP2 (ankyrin repeat domain 36B pseudogene 2)
- APOA1 (apolipoprotein A1)
- ASB8 (ankyrin repeat and SOCS box containing 8)
- ATP5MJ (ATP synthase membrane subunit j)
- ATXN1 (ataxin 1)
- AURKA (aurora kinase A)
- BMP15 (bone morphogenetic protein 15)
- CCND3 (cyclin D3)
- CHD3 (chromodomain helicase DNA binding protein 3)
- CHST3 (carbohydrate sulfotransferase 3)
- CLEC1B (C-type lectin domain family 1 member B)
- CLOCK (clock circadian regulator)
- CLUL1 (clusterin like 1)
- CNNM3 (cyclin and CBS domain divalent metal cation transport mediator 3)
- COPB2 (coat protein complex I subunit beta 2)
- CRYZ (crystallin zeta)
- CWH43 (cell wall biogenesis 43 C-terminal homolog)
- DAG1 (dystroglycan 1)
- DEXI (Dexi homolog)
- DGCR6L (DiGeorge syndrome critical region gene 6 like)
- DNAJB1 (DnaJ heat shock protein family (Hsp40) member B1)
- DOCK6 (dedicator of cytokinesis 6)
- DR1 (down-regulator of transcription 1)
- EHD2 (EH domain containing 2)
- ERG28 (ergosterol biosynthesis 28 homolog)
- ETF1 (eukaryotic translation termination factor 1)
- FAH (fumarylacetoacetate hydrolase)
- FAM174B (family with sequence similarity 174 member B)
- FEV (FEV transcription factor, ETS family member)
- GGA2 (golgi associated, gamma adaptin ear containing, ARF binding protein 2)
- GP6 (glycoprotein VI platelet)
- GRK6 (G protein-coupled receptor kinase 6)
- HBS1L (HBS1 like translational GTPase)
- HFE (homeostatic iron regulator)
- HSPH1 (heat shock protein family H (Hsp110) member 1)
- IDH2 (isocitrate dehydrogenase (NADP(+)) 2)
- IFT81 (intraflagellar transport 81)
- IGHM (immunoglobulin heavy constant mu)
- ITCH (itchy E3 ubiquitin protein ligase)
- ITPKC (inositol-trisphosphate 3-kinase C)
- MELK (maternal embryonic leucine zipper kinase)
- NR4A2 (nuclear receptor subfamily 4 group A member 2)
- NTRK2 (neurotrophic receptor tyrosine kinase 2)
- PHGDH (phosphoglycerate dehydrogenase)
- PLXNB2 (plexin B2)
- PRDM4 (PR/SET domain 4)
- PRUNE1 (prune exopolyphosphatase 1)
- PTMA (prothymosin alpha)
- RETREG2 (reticulophagy regulator family member 2)
- RITA1 (RBPJ interacting and tubulin associated 1)
- ZNF821 (zinc finger protein 821)

Gene set: CPC006 HT115 6H-BRD-K43620258-80.0
